# 9hr monocrotaline

Organism: Rattus norvegicus
Source: Enrichr library TG GATES 2020
Set type: genes differentially expressed in rat or human cells and tissues after a compound
Resource: https://toxico.nibiohn.go.jp/english/

Genes (541):
Cpped1, Crppa, Ptprs, Kif16b, Ifgga2l1, Chchd3, Efna5, Aimp2, Pxdn, Agmo, Rhobtb1, Ano7, Dock9, Hyou1, LOC100912449, Atxn7l1, Slc9a9, Ly75, Cisd2, Plk2, Cyp3a18, Onecut2, Oas1a, Junb, Sorl1,
Usp18, Mesd, Igf2bp3, Atxn1l, Vwf, Cmss1, Dtd1, Zfp367, Stk4, Nedd9, Ywhag, Cnksr3, Mx2, Gart, EIF3J1, Kbtbd4, Cadm1, Mx1, Lbp, Negr1, E2f5, Ccnd1, Dcaf13, Gstt3, Sdr39u1,
Slc6a4, St3gal3, Lrba, Onecut1, Cdt1, Ccnl2, Ltbp1, L3mbtl2, Dnaaf9, Lrp1, Rnls, Mogs, Fez2, Meis2, Slc25a23, Atg10, Plekhf1, Lama2, Ahsa1, Dym, Mad1l1, Enpp3, Epcam, Mrps2, Dhtkd1,
Stac3, Prkab1, Ppm1h, Id4, Reln, Peli2, Entpd5, Lpin2, Slco1b2, Pdzrn3, Mllt3, Cct6a, Trio, Prdm10, Map2k6, Inhbe, Abcb11, Pcca, Casp3, Cyp2a2, Tcp1, Rbm39, Pitpnc1, Nucb2, Crip2,
Arl15, Spink1, Trappc9, Ccdc91, Akr7a3, Slc3a2, Oaf, Ptprd, Cd38, Akap7, Srsf5, Ipo11, Deptor, Pcsk6, Rsrp1, Rbms1, Actn1, Noct, Jmjd1c, Cav2, Gab1, Hacl1, Sec63, Clec16a, Wee1,
Smoc1, Akap8l, Acadsb, Sez6, Smpd3, Dusp6, Coro7, Insig1, Slc26a1, Tuba4a, Col1a1, Kctd9, Loxl2, LOC100912093, Atp8a1, Mrps18b, Slc25a25, Msi2, Umps, Acss3, Nop16, Naa10, Acsm2, Gstm3, Sec11c,
Commd10, Nxt1, Sergef, Thnsl2, Ctsl, Odc1, Gas5, Tc2n, Eif4g3, Adamts7, Pno1, Gpnmb, Hycc2, Hhex, Slc38a2, Serpina7, Vwa8, Ncoa1, Lrrfip1, Afg1l, Abtb3, Rasgef1b, Ugdh, Gramd2b, Acox3,
Xpo1, Itga1, Tcf7l2, Nox4, Stau2, Foxh1, Btg2, Cmtm6, Cct4, Rbm15, Mybl1, Fig4, Apex1, Bltp1, Bbs9, Srbd1, Ankrd44, Impdh2, Arpp19, Pacsin2, Hmcn1, Itga7, Cpne8, Tmem163, Hsd17b12,
Idh2, Stab2, Prkcb, Elf1, Vps41, Prkdc, Copg2, Tbcd, Cela1, ST7-OT3, Gphn, Pik3r1, Tmbim7, Mtor, Sox6, Dhrs13, Cpq, R3hdm2, Suclg2, Arb2a, Slc35e3, Rcan1, Ppp3ca, Dis3l2, Auh,
Txnrd1, Slc17a3, Ca2, Cebpz, Plcb1, Mdfic, Pbx3, S1pr1, Abcc3, Wsb1, Mafb, Lrig3, Nubpl, Hnf1a, Scfd2, Sh3glb1, Nsmce2, Foxn3, Nectin2, Exoc2, Lpp, Col4a5, Bud23, Qtman, Abca8a,
Xdh, Agap1, Crebl2, Acat1, Thrb, Golm1, Fto, Phkb, Rbl1, Arid1b, Enpp1, Nln, Stip1, Armc9, Rtp3, Zfas1, Asph, P4ha1, C8h11orf65, Pter, Asap2, LOC100909491, Polr3g, Amigo2, Elp4,
Plpp2, Upb1, Abi3bp, Lin37, Trim36, Itpr2, Klf12, Vgll4, Gclc, Camta1, Sec14l2, H2AW, Chka, Caprin1, Sema6a, Pkp4, Xiap, Ccng1, Anks1a, Ednra, Tln2, Klf10, Lepr, Gpr146, Inhba,
Slc22a4, Senp7, Chn2, Veph1, Syne2, Stab1, Glcci1, Mfsd2a, Sumf1, Nop2, Atf4, Irf7, Yars2, Vti1a, Fmnl2, Commd1, Anxa7, Mcm7, Stx8, Pdia4, Fam110c, Creld2, Cadps2, Kat2b, Lrp5,
Nnt, Pdia6, Mettl15, Adgre1, Zfp455l1, Aldh1a1, P2rx4, Pmm1, Pepd, Col5a2, Ppm1l, Nfil3, Adk, Frmd4b, Cog5, Zeb2, Ube2e1, Rpa2, Tyms, Fars2, Arhgap26, Srxn1, Ammecr1l, Hpgds, Mcm6,
Zfp688, Cgrrf1, Acsl1, Nfia, Aqp8, Extl1, Cmas, Gss, Lclat1, Mdm2, Prim1, Gna12, Pira2, Gcnt4, Ubn1, Rarres1, Lmf1, Cask, Fastkd2, Pygl, Coq8a, Rbms3, Myo1d, Ldlrad4, Higd1a,
Slc4a4, Smarca2, Ctps1, Pros1, Arsb, Enox2, Vps13b, Fam117b, GM13377, Ca14, Cyfip2, Dpyd, App, Slc44a1, Sephs2, Large1, Pi4k2b, Mmd2, Atp11c, Gsta3, Gstm4, Acaca, Col14a1, Stard4, Manf,
Timm21, F5, Thrsp, Focad, Plekha6, Rcan2, Aldh1l2, NAIP3, Tubb4b, Rtn4rl1, Shank2, Ncor1, Ptpn4, Slc22a23, Dgcr8, Setd4, Oplah, Sil1, Parva, Nrip1, Pkn1, Slc6a6, Lss, Iqgap2, Mmut,
Prex1, Eppk1, Aplp2, Nqo1, Ext1, Sppl2a, Unkl, Wdfy3, Erp44, MCHM2, Plce1, Cux1, Aen, Sdc1, Usp14, Mycbp2, Nr3c1, Dtnb, Itpr1, Nfe2l2, Mylk, Col1a2, Rbpj, Ugt2b7, Scaper,
Foxo3, Rsrc1, Tubb5, Pias3, Prkce, Clk1, Esrrg, Isg15, B3gnt2, Babam2, Tmem41a, Ppil3, Fbn1, Bcl3, Reps2, Arhgap5, Ppp2ca, Man2b1, Cdkn1a, Tcf12, Htatip2, Snd1, Sh3gl3, Acad10, Zfp207,
Ttc28, Mgmt, Slc22a17, Erap1, Zdhhc14, Asl, Arrdc3, Ephx1, Ywhah, Acyp2, Tnfrsf1a, Tbc1d14, Siglecf, Vxn, Nmi, Gpm6a, Arhgap18, Man1a1, TCPM1, Atrn, Alcam, Atp9a, Fmo5, Gtf3a, Atg7,
Bcas3, Ascc3, Phlda3, Cdc50b, Pabpn1, Ptprk, Rgs16, Fggy, Acvr1, Zc3h15, Ptprm, Etl4, Ncald, Prkra, Nr3c2, Manba, Trak1, Cryl1, Nrep, Bpnt1, Rhbdf1, Col4a1, Ncbp1, Galnt2, Cyp1a1,
Slc22a30, Sh2d4a, Parp16, Cldn25, GM50478, Apbb2, Pxylp1, Camk2d, LOC102549203, Pik3c2g, Dlgap1, Ephx2, Ifrd1, Atp6v0e2, Cwc27, Ppa2
